Organism: Homo sapiens
Source: Enrichr library LINCS L1000 Chem Pert
Set type: genes differentially expressed after treatment with a drug or compound
Resource: https://clue.io/

Up-regulated or higher (8):
APEH ATF4 ATXN7L1 BABAM2 CASP6 FOXG1 HESX1 PSMA7

Down-regulated or lower (23):
ANAPC5 ATF5 BEX4 BRD3OS CCHCR1 CD81 DLEC1 DPF2 GFAP HMOX1 HUNK HUS1 IL17RC MARS1 NMT1 NQO2 NTRK2 OGT PIGF PPP1R14B RELB RFC5 TCFL5

Gene list: CPC017 HT29 6H-foliosidine-10.0
